Gene set: BRD-A70155556_NP-001236_HA1E_6.0_h_40.0_um
Species: Homo sapiens
Database: Harmonizome dataset LINCS L1000 CMAP Signatures of Differentially Expressed Genes for Small Molecules
Set type: small molecule perturbation
Association: gene-small molecule associations by differential expression of gene following small molecule perturbation
Measurement: gene expression by L1000 assay

Increased expression (23):
1060P11.3, AKR1C1, AKR1C3, APOC1, ASNS, CXCL9, FHL1, GCLM, HMOX1, HSPA1A, MAOA, NQO1, PPP1R3C, S100A8, SCGB1D2, SCGB2A2, SLC7A11, SQSTM1, TMT1A, TRIB3, TSC22D3, TUSC3, UGDH

Decreased expression (36):
RRS1 LEF1 TNFAIP3 SMAD3 MOK NUP98 IGFBP3 SFRP1 TCIM MYC ELF1 CXCL1 PI3 SORL1 RRP8 CXCL8 OLFM4 GADD45B COTL1 FHL2 MAF NRIP1 EGF DEFB1 PTX3
TFAP2A PTN CCND1 NFKBIA LGALS3BP DHRS11 MYLK CYTH1 TFF3 QPCT EGR2
